Gene set: 3hr carbon tetrachloride
Species: Rattus norvegicus
Database: Enrichr library TG GATES 2020
Set type: genes differentially expressed in rat or human cells and tissues after a compound
Resource: https://toxico.nibiohn.go.jp/english/

Genes (236):
Ppan, Ppcs, Pkia, Nav2, Atp8b1, Ddhd1, Tspyl4, Rnf141, Mak16, Nt5e, Golph3l, Topbp1, Msi2, B4galt5, Polr1f, Srxn1, Ddit4, Cxcl10, Atf4, Por, Tppp, Thg1l, Bhlhe40, Eif2ak3, Ndst1,
RBM12B1, Nr1d2, Lyst, Rbbp6, Ip6k2, Adra2b, Greb1l, Igtp, Chac1, Zdhhc2, Acacb, Ppp1r3b, Lgalsl, Arhgap6, Akap8l, Trmt61a, Nifk, Gstp3, Retreg1, Fabp4, Nars1, Tmcc3, Plaa, Fbxl12, Nacc2,
Rasd1, Zfand2a, Gadd45a, Hpse, Mest, Stxbp6, Zcchc24, Pth1r, Abcg5, Zfp655, Stx2, Pdgfrb, Ifrd1, Cdr2, Tyw1, Selenos, Rps6ka3, Eif1a, Rnmt, Tp53inp1, Zfp697, Dixdc1, Fgfr3, Dnaaf9, Elapor1,
Unkl, Marcks, Alg2, ZMIZ1OS1, Ptprf, Atp8a1, Polr3d, Gria3, Ppil4, Arhgap32, Pelo, Hspa1a, Ptpn21, Ppp2r2a, Sik2, LOC102550246, Txnrd1, Cmip, Tent5a, Ythdf2, Maff, Utp3, Sec22b, RGD1559600, Bet1l,
Mgat2, Bub1, Prkag2, Steap3, Ccdc127, Mab21l3, Arhgef10l, DENN2B, Serpinb9, Rad17, Cgn, Jun, Slc1a4, Vps37a, Plekhb1, LOC100912167, Tmem39a, Clcn5, Rdx, Igsf10, Akap12, Cpap, F2r, Dimt1, Gpr137b,
Osgin1, Slc7a1, Raph1, Vbp1, Pim3, Tmem62, Nusap1, Cep164, Phldb2, Nop58, Fam20c, Coq10b, Pira2, Rprm, Pak1, Gdf15, Extl1, Psmd14, Sec23b, Afg2a, Dpy19l3, Racgap1, Fbxo30, Whamm, Cyp4a8,
Cxcl12, Tsc22d2, Glyctk, Hmgcr, Top2a, Tlk1, Mdm2, Mcm6, S100a9, LOC100910424, Lrp5, Pgpep1, Znrf2, Vav2, LOC102554026, Tsr1, Lysmd4, Eef1akmt2, Irf2bp2, Lmcd1, Aldh1b1, Inhba, Sparc, Dnajb9, Gtpbp4,
Exosc3, Meox2, Trib3, Hspb8, Igfbp1, Fgf21, Pvr, Zeb2, Asns, Edrf1, Spon2, Rasgef1b, Gimap4, Hdhd3, Ddit3, Abcg8, Mdh1, Zfand5, Npas2, Proser2, Gipr, Pxdn, LOC102547700, Atf3, Afp,
Adamts1, Fnip2, Kank2, LOC100361067, Ccdc86, Nfkbia, Praf2, Aspm, Rapgef5, Svil, Ptprd, Cyp4a3, Gas5, Tom1l2, ZNF436, Usp36, Rtn4, Ciapin1, Htatip2, Carhsp1, Cib2, Slc45a3, Klf11, LOC100912041, Ddx60,
Ier3, Nip7, Slc6a6, Homer1, Gskip, Bmf, Hspa13, Gadd45b, Fermt2, Cpne5, Map4k4
